# Genes Changed In Ciliated Ependymal Cells Of R6/2 Vs WT PMID32681824

Organism: Homo sapiens
Source: Enrichr library HDSigDB Human 2021
Set type: gene signatures collected for Huntington's disease research
Resource: https://www.hdinhd.org/

Genes (435):
ANKRD44, NFAT5, EPHA4, TULP4, GPC6, PUS7, SPARC, SLC4A10, LSAMP, CDK17, NTRK2, DNAJC6, MAGI2, SLC20A1, CCDC150, TEF, LRRC7, NRG3, ESRRG, RGS9, TRAK1, FGF14, PCDH7, ARL15, ZNF704,
CLU, NNAT, REV3L, PAPOLA, SPAG17, MDGA2, SLC4A4, HSPA5, IQSEC2, DOCK4, MYO16, MRO, RGS6, CRIM1, GPM6A, NEK10, PCP4, SYT10, KIRREL3, DYNC1I1, GRIA4, STRN3, ADGRV1, MGAT4C, TIMP3,
ARHGAP6, RSRP1, SCD, TRA2A, DNAJB6, JMJD1C, GRID2, TUBB4B, CDC42BPA, TTLL3, ARHGEF4, UBR2, SORBS1, PLXDC2, KIAA1328, FAM184A, CP, IGSF9B, CTNNA2, NGEF, TENM2, BRAF, CHD2, ROBO1, TTLL8,
SYNE1, FBXL17, PACRG, NPAS3, STON2, SYNPR, ARHGAP32, SPAG16, SOX6, ADGRL3, LRRTM4, SLIT1, ZNF608, NKAIN2, PLEKHA7, DDR1, MBD5, DNM3, ADAMTS16, CFAP54, TFEB, CAMK2D, OGT, PMS2, HUWE1,
ATP2A2, SCN4B, MEIS2, EEFSEC, KAZN, TTC9, MYO1D, CCDC30, HSP90B1, THADA, PITPNM3, RPS6KA5, NRXN1, ANKH, GULP1, ST6GALNAC3, RAMP1, PTPRF, PLEKHA5, FAF1, NEGR1, GPR88, CFAP77, CEP95, CCDC162P,
FGFR2, FUS, SOX5, SFXN5, MT-ATP6, HSPA8, FBXL7, ABAT, RAPGEF2, ENPP2, LRRC4C, DENND4A, FHIT, MACROD2, PRAG1, SRSF5, KIAA2012, NRXN3, CLMN, HIPK1, FXR1, SSH2, GAS6, ENDOG, BAZ2B,
DNAH7, NUDT4, FSTL4, TUBB2A, AKAP6, AGPAT4, ANO6, IFT88, DNAH11, GLIS3, DLG2, CFAP61, UBR5, RBKS, LRRC8D, CABCOCO1, DBI, DNAL1, PPP3CA, XKR4, SERINC1, ST8SIA2, DMD, NEK1, LDB2,
PHACTR1, MAML2, CAMK1D, CACHD1, CCDC88C, KCNC2, CACNA1D, CCDC57, SPATA17, PCCA, DMXL1, DDX5, NIPAL2, FGD4, NAALADL2, WWOX, SRPK2, PUM1, ZFP36L1, RGS22, TNIK, ATP8A1, PNISR, LY6H, MAN1A1,
TMEM132B, TOX, HYDIN, TTR, CARMIL1, WWTR1, LMNTD1, DNAH12, MT-CO3, MT-ND4L, MSI2, BTRC, LUZP2, KANSL1, NAV3, CALM3, PCM1, GSN, RFX4, PDE10A, DACH2, ITPKB, CCBE1, SH3RF3, ITM2C,
PENK, CMSS1, IQGAP2, FHOD3, TANC2, CPE, RTN4, GNAO1, FRMD3, GMDS, CHST11, APOE, ACTN1, SLC4A8, CRTC3, SEMA6D, PAFAH1B1, LRFN5, EP300, RASA2, SORCS2, EDIL3, RYR2, CADM2, AQP4,
TCF4, PTPRM, KCNB1, ANTXR1, PDE4D, IVNS1ABP, RTN1, LCA5, SRL, CTNNA3, ANK2, ADAMTS20, PYGB, DNAH2, DIAPH2, TACC1, ZBTB20, PITPNC1, SCAPER, PLCB4, FRMD5, NFIX, MTCL1, CORO2B, GJA1,
TTC28, CALB1, SPARCL1, ELF2, NDUFAF2, PDLIM5, MT-ND4, MT-CYB, SLC6A15, GALK2, UBE2E2, CELF2, APBB2, TRHDE, GRIK2, MT-ND3, CALD1, PPIL6, SLC24A4, ULK4, CADM1, NCALD, NR6A1, PRKCA, CNKSR2,
RRBP1, DOCK7, PLCE1, BOC, TMEM108, MACF1, MT-CO2, GRIK4, DNM2, CD9, ATP1B1, IQCK, WWC1, NXPE4, MAST4, LEKR1, SLC25A21, ERBB4, ANXA11, PLCD4, CPEB3, DNAH6, GPR19, ST6GAL1, KCND2,
ATP1A1, BACE2, CCDC148, FNBP1, CDH2, MBOAT2, GALNT1, LIMCH1, ZNF423, DESI2, CKB, TNR, TMEM232, PLTP, GRM7, NRG1, SLIT2, PID1, SEC24D, KHDRBS3, CNTNAP2, MID1, SGCZ, KMT2E, MT-ND1,
MOB3B, RALGPS2, GABRB1, KIAA1549L, PCDH9, CALM2, NCAM2, LINGO2, GRIA2, ARMC3, MT-ND5, TMT1A, SLC35F1, SF3B1, EDA, SLC38A1, ZNF609, CDK5RAP2, CHUK, CHD9, ADGB, UBE3A, SCG5, TTC14, DDX17,
ILDR2, TTLL11, KCNN3, DNAAF11, ADGRB3, SORBS2, ZBTB7C, PTPRD, DNAH3, PTP4A2, ATP2B1, ODF2, DRC3, PBX1, PHLPP1, LMO4, ZHX2, KCND3, CPNE2, SLC38A3, PLEKHA2, LAPTM4A, LRP1B, TIAM1, KCNIP4,
MLC1, EPS8, LYRM1, GALNT13, TGFBR2, SMYD3, MT-ND2, GABRG3, DNAH5, SYT1, NPEPPS, ITCH, TRIP12, PCLO, TP53BP1, PIAS2, MT-CO1, SLC2A1, LUZP1, SREBF1, ANKUB1, SERPINE2, HSP90B2P, NRF1, VWA3B,
LAMA3, SNAP25, GPR37L1, KCNK2, DCC, SHANK2, NIPBL, CEP128, CROCC, ARPP19

Study: PMID:32681824
